# Nephron Lacking Mir-17 92 GSE52514 1

Organism: Mus musculus
Source: Enrichr library RNAseq Automatic GEO Signatures Mouse
Set type: genes differentially expressed between conditions of a GEO RNA-seq study

Up-regulated or higher (250):
Lratd1 Ndrg1 Tgfb3 Mctp2 Zfpm2 Fn1 Ednra Zbtb20 Tff2 Ltbp1 Rpl15-ps6 Slc35b4 Vstm2b Ccl21a Neto2 Parm1 Esr1 Rpl15-ps2 Gm15429 Alx1 RP23-251C4.1 Lrp2 Prox1 Adamts17 Cdh6
Kdr Nrk Shisa7 Apba1 Fat1 Kirrel3 Zmat4 Fcgr2b Vcam1 Sned1 L1cam Lypd1 Acy3 Gk5 Cyp2j13 Adamtsl1 Prickle2 Adamts16 Ptger3 Slc1a3 Gm45234 Adcy8 Slc1a1 Cdh13 Cntnap5b
Sbspon Glg1 Sorcs3 Nos1 Wnt9b Cacna1d Slit2 Dact1 Anks1b Col4a3 Cdk6 Ntsr1 Apela Chdh Mylip Fbn1 Akap12 Six3 Col6a5 Ano3 Cdc50b Cadps Aox3 Ecm1 Il1rapl1
Kcnd2 Gsdmc3 Igfbp5 Zfp781b Hif3a Herc2 Itih5 Plac8 Fxyd4 Sfmbt2 Keg1 Syne2 Sphkap Olfml3 Lgals12 Tmtc1 Adgrv1 Kcna3 Lpar1 Lrrtm1 Il33 Ahnak Pdzd2 Kcnb1 Cyp26b1
Slc13a2 Man2a1 Lama2 Lamc1 Rims2 Csf3 Pappa2 Papln Dhrs3 Tbc1d9 Apcdd1 Notch2 Fat3 Grem2 Nr0b1 Penk Luzp2 Fosl2 Col4a6 Tgm5 Zfhx4 Pgm5 Rsad2 Gm4366 Eda2r
Habp2 Fras1 Olfml2a Fgf20 Col12a1 Tmem35a Sgcz Nrp2 Fat4 Tacr1 Ptgs2 Itih2 Mmrn2 Acsm2 Pck1 Pcsk9 Aldh1a2 Lrp4 Igf2r Tenm4 Aldh1a3 Adamts15 Cnmd Sorl1 Sema5a
Npnt Rbl2 Bnc2 Mfrp Ppp1r3b Gm3373 Hmcn1 Col15a1 Ace Pdzrn3 Lamtor3l Ror1 Gm3558 Pdgfra Cpeb1 Sprr2f Nt5e Adcy2 Grid1 Gria1 Kcna2 Slc24a3 Gsdmc2 Mamld1 Cnksr2
Rdh10 Slc7a12 Lsamp Slc38a5 Ros1 Rpl19-ps11 Adgrl3 C1qtnf1 Megf10 Fndc3b Lhfpl2 Rasgrf2 Ccbe1 Cacna2d3 Ccl21d Lama1 Tafa4 Notum Tacr3 Ntng1 Ptprj Sulf1 Crispld1 Edaradd Matn2
Dgkk Dsc2 Scube3 Egfr Ano4 Ntn1 Wnt2b Slco1a4 Astn1 Enpp2 Tmem132c Sult1e1 Col6a3 BC067074 Hspa4l Trpm3 Dkk3 Gm10340 Pxdn Fzd10 Pcdhga4 Atp11a Has3 Gpihbp1 Fam107a
Nid1 Frem2 Creb3l2 Cbln4 Adamts1 Lyve1 Gbp9 Il17rb Tshz3 Mmrn1 Ar Gm3411 Etl4 Tanc2 Hhip Tcaf2 Tnfrsf19 Vmn1r-ps128 Ntm Pcdh7 Gbp7 Htr3a St8sia2 Vps13c Grik3

Down-regulated or lower (250):
Dcx, Adss1, Klhdc8a, Cadm1, Tcap, Pde4c, Tpbg, Pcsk4, Jsrp1, Ptma, Pop4, Cldn6, Cyb5r4, Dock5, Rps13-ps2, Rpl15-ps3, Garin5a, Tmod1, 5830454E08Rik, Nog, Chst2, Dusp15, Cldn9, Ldc1, Tdrd9,
Hs3st3a1, Igkv6-20, Tnfaip2, Dkk1, Eno3, Nmral1, Ppp1r16b, Matk, Col13a1, Clcnka, Afp, Ppih, Rragd, Meox2, Kcnj8, Abtb3, Gm13423, Prtg, Rpl23a, Fabp3, Eva1a, Agtr1b, Fgf8, Slc16a1, Slc45a3,
Ankrd63, Rpl9, Rps23, Ngfr, Gm12191, Eya2, Apcs, Gpr83, Svopl, Bcl2l12, Tpsb2, Myh3, Cox7a2, Tph1, Rpl13a, Plekhg6, Zcchc12, Dynlt1a, 1500009L16Rik, Cpa5, Pdgfc, Homer2, Fgf1, Rsl24d1, Akap19,
Tmt1a, Fgf9, Akr1b7, Mapk12, Gm3468, Oxnad1, Nefl, Fxyd6, Kcnn1, Espn, Has2, Rbm44, Gas2, Bsnd, Cxcl14, Gm37313, Rundc3b, Eya1, Gm15914, Uncx, Ca14, Ndufv2, Pcbp4, Sncaip, Ss18l2,
Gm15500, Saa1, Rps25, Ak1, Gm27029, Shmt1, Mapt, Arid3b, Hmgn2, Kazald1, Camk2a, Col11a2, Lbhd2, Asic2, Robo2, Cdhr1, Trpv5, Dusp5, Rhpn1, Msc, Cd59b, Sox8, Defb19, Elovl2, Sema4g,
Lrtm3, Gadd45a, Sost, Spag11b, Uqcrfs1, Pla1a, Galnt15, Insrr, Doc2a, Gpx6, Emx1, R3hdml, Syngr1, Lyrm4, Atp5pd, Fam81a, Dkk2, Scx, Arg1, Ankrd6, 2610318N02Rik, Gm266, Ppfia3, Insyn2b, Mybpc2,
Ryr1, Kcnn4, Ugt1a9, Apom, H2bc27, Acoxl, Rpl31, Noxa1, Hsd17b14, Smyd1, Pnmt, Mreg, G6pc2, Bcar3, Ncoa4, Gm14226, 3425401B19Rik, Chil4, Capn6, Etv4, Tmem100, Stap1, Draxin, Rasef, Cpt1b,
Cyp4a12b, Rpl22, Rpl36a, Snap91, Rspo1, Frat2, Spock2, Hacl1, Dbi, Igkv8-19, Pitx2, Atp5mg, Mcee, Gm4294, Glrx, Mis18a, Siglecg, Lamp5, Tekt1, Gucy2e, Rpl15, Ppm1e, Gm14494, Actn3, Rps7-ps3,
Zfp667, Meox1, Pip5kl1, Elavl4, A230052G05Rik, Mapk15, Atp5mc3, Arl14epl, Cenpw, Atp10d, Traf1, Pdhb, Ccdc182, Esrrb, H2az1, Cited1, Phf19, Fam171b, Rtraf, Minar2, Npc1l1, Sp140, Ajap1, S100g, Iqcg,
Vat1l, Atp6v1b1, Ranbp1, Clrn1, Slc43a1, Entrep1, Hopx, Epb41l4a, Entpd3, Gm10182, Tppp, Rps27a, Rpl32, Moxd1, Ly6g, Agl, Nostrin, Gja8, Foxi1, Amph, Oacyl, Tspoap1, Spred3, Pgam2, Shisa2

Study: GSE52514
